Gene set: NPC1
Species: Homo sapiens
Database: Harmonizome dataset LINCS L1000 CMAP CRISPR Knockout Consensus Signatures
Description: Niemann-Pick disease, type C1. This gene encodes a large protein that resides in the limiting membrane of endosomes and lysosomes and mediates intracellular cholesterol trafficking via binding of cholesterol to its N-terminal domain. It is predicted to have a cytoplasmic C-terminus, 13 transmembrane domains, and 3 large loops in the lumen of the endosome - the last loop being at the N-terminus. This protein transports low-density lipoproteins to late endosomal/lysosomal compartments where they are hydrolized and released as free cholesterol. Defects in this gene cause Niemann-Pick type C disease, a rare autosomal recessive neurodegenerative disorder characterized by over accumulation of cholesterol and glycosphingolipids in late endosomal/lysosomal compartments.[provided by RefSeq, Aug 2009] (NCBI Entrez Gene Database, 4864)
Link: https://ncbi.nlm.nih.gov/gene/4864
Set type: gene perturbation
Association: gene-gene associations by differential expression of gene A following perturbation of gene B
Measurement: gene expression by L1000 assay

Increased expression (250):
SSBP2, BAMBI, TFF1, TBX3, AGR2, BEX4, KRT7, TMSB15A, DACH1, FSTL1, LUM, MAP7, ZDHHC6, BASP1, LIMCH1, NRN1, TOX3, MYCN, PTCH1, HMGCS1, PLA2G2A, MFAP4, GATA2, TAGLN2, MAGED1,
TNFAIP2, GPC1, S100A2, PIN1, NUDT11, RXRA, TIMP3, RNPS1, DAPK1, FBXL5, GLCE, LHFPL6, CD46, HACD3, LGR5, TGFBI, EZR, S100A8, TSPAN8, IL32, ARHGAP29, BEX1, CEP15, MMP2, CSRP3,
ACP3, ZBTB18, IGFBP5, MAB21L1, HSPB8, LYPD3, HILPDA, SLC27A3, SPINK2, SPON2, CCNG2, COLEC12, DICER1, DKK3, ANGPT1, MSMO1, LOC105375355, ISCU, FBP1, KDM6A, FOXO4, PALLD, TCEAL9, COG2, RAPSN,
INSM1, ADAM10, SORD, IL11RA, CADM1, PGGHG, ZNF302, CD36, AFF1, CYB5A, ZBED5, DUSP10, CHGB, KRT17, RBM6, OGDH, PPP4R3A, HPGD, ARHGDIB, PRKAR2B, CEACAM5, NBPF10, MID1IP1, IRS1, ZNF22,
SERPING1, TNS3, PPP1R3C, RALGDS, UBE2E3, PTPN13, ZNF711, HERC1, ATP5MF, KRT13, HES1, SYT1, ENSA, PTN, CES1, ITM2A, IL1RN, XIC, FIS1, PKIA, COL4A5, DNAJA3, FAM13A, UBA1, DIO2,
ZMYM2, AKT1, ZDHHC11, CA9, HOPX, GALNT7, GPATCH8, FAM117A, CLCN3, CAV1, TMEM176B, MYB, MBOAT7, DDX3X, COG5, ETS2, TBC1D4, DPYSL3, IGFBP4, CITED2, PIAS1, NKX3-1, SPARC, LPCAT1, DNAJC12,
BHLHE41, SCD, PIK3R3, SYNPO, ID4, AMIGO2, NAXD, SEMA3C, NR3C1, RTN2, CYP3A5, PNISR, TMPRSS2, ALG13, SMARCC2, AHNAK, ATP2A2, MLLT10, RPL10, GRAMD1B, RBM5, TRIM16, EPHX3, MICU2, TCF12,
TUBB2A, COMMD3, PPFIBP2, VPS72, AUH, ARID1A, TCF4, IL13RA2, MAGEA11, FOXN3, EIF4G1, ADH5, XPO7, CDK11A, CCL2, PSCA, BEX3, ATF7IP, KDELR1, UTRN, DKK2, TIA1, SOX9, UPK1B, PAK4,
RET, MSMB, THAP9-AS1, ARGLU1, USP33, POF1B, TLE5, AKAP8L, HSD11B1, SIDT2, PGD, UBR4, NDNF, NPTX2, NDFIP1, TGM2, CCL14, KIAA0232, MMP12, CAV2, EXTL2, NEFH, MYRF, MARCKS, HSD17B6,
CALD1, BCL11A, CROCCP2, GDI1, PI4KA, DUSP5, HLA-DRA, SRSF1, RIN2, FBN1, AKR1B1, ASS1, MAFB, SERPINB4, GNB2, NIPBL, DGS2, C1S, PEA15, MREG, CDC42BPB, TAGLN, OXA1L, CD164, ETS1

Decreased expression (249):
NPC1, NT5E, APOBEC3B, TLK2, PHLDA1, MT1HL1, MT1X, NIBAN1, RCAN1, RBBP8, MT1H, MT1E, MT2A, HTRA1, SNCA, LTF, MAMLD1, GABRP, MT1G, SCGB2A1, ZNF91, YTHDF1, RPIA, AK4, MT1F,
IFITM3, RGS1, EIF5A, CDCA4, AREG, GALNT1, RGS4, SMAD2, IL7R, WWTR1, DKK1, IFITM1, IFIT1, PLK1, ESR1, ATP9A, KRT23, ZFP36, MYBL1, UGT2B28, GRIA2, TYMS, STAT4, CCN2, HBEGF,
CRYAB, PPIB, TGFA, AHCY, TPBG, LAPTM4B, TRPS1, ACAT1, SOX10, MAP1LC3B, MICB, CA2, PIGP, HACD2, DEFA4, GPR171, RNF138, CTSV, H1-0, DCK, IGF1R, IFITM2, XYLT1, MAGEA3, PLOD2,
SLC4A1, TPD52L2, SGK1, NME1, HBD, CTSZ, EIF1AY, ELF5, TOB1, GPR65, PSMA7, SERPINA3, PRTN3, CYP1B1, XPNPEP1, RIPK2, PDGFC, HIP1R, ELANE, PRKACB, DEFB1, RPS4Y1, DPP4, ISG15, SCAND1,
CDC42, FOLR1, GCA, GSS, EVI2A, PPIF, CLDN3, SS18, CDC20, C1orf54, CDS2, ZNF395, DNAJC6, IL6, HSD11B2, ANO1, DSP, SNX10, AKAP12, CYBA, KIF3B, DDX21, GNAS, NPC2, IMPDH2,
EIF3H, ABHD3, GMPS, GGH, CPNE1, TESC, PCK2, CEACAM8, SOAT1, SLC39A4, PHLPP1, PADI2, ITGB1BP1, PITX3, GLIPR1, RORA, SYNM, HEXB, PLPP2, FSD1, PIP4K2A, SERPINA6, JCHAIN, DSCC1, PSTPIP2,
GPR183, LSM5, TBXA2R, VAMP8, UBE2L6, VTCN1, SPOCK1, SYNGR3, THBS1, ADAT1, MT1M, HOXD1, SCRG1, CNP, MCTP1, GYPC, SLPI, ATP6V1H, TGFBR3, STK39, SKAP2, AGO2, FUT1, CHPT1, CAMP,
HDAC9, LITAF, DIPK1A, MYO5A, CLDN8, BPI, HSPH1, LIF, MAGEA12, ARMCX6, TCL1A, EDN3, IL17RB, OSBPL1A, GLOD4, C1QBP, PLEKHB1, RGS19, TFCP2L1, ANXA1, PHF20, CCNE2, OLR1, PLEKHF2, RFC2,
GARS1, FAIM, ATP6V0E2, MRPL11, NR4A2, GSTZ1, IER3, EIF6, CA6, KLRB1, ATP5F1E, MCAM, EIF3F, PRPF6, CBFB, IL18RAP, DDX11, HOXB7, NQO1, PLSCR1, BOP1, MCM4, SERPINI1, RUBCNL, USP13,
TFPI, CD44, ST14, ZDHHC4, RASSF2, ACSL4, TPD52, PF4, FAM171A1, HERC5, ALAS2, RPL26L1, MAP3K8, GNG7, ANKRD11, CTSG, SMURF2, VPREB1, CIAPIN1, PDE8B, SYBU, MZT2A, IPO13, HAUS4
